Gene set: CPC006 HA1E 6H-peitc-10.0
Species: Homo sapiens
Database: Enrichr library LINCS L1000 Chem Pert
Set type: genes differentially expressed after treatment with a drug or compound
Resource: https://clue.io/

Up-regulated or higher (127):
- ZNF586 (zinc finger protein 586)
- ADCYAP1 (adenylate cyclase activating polypeptide 1)
- DDX18 (DEAD-box helicase 18)
- GYS1 (glycogen synthase 1)
- LRRC14 (leucine rich repeat containing 14)
- ADH5 (alcohol dehydrogenase 5 (class III), chi polypeptide)
- MELK (maternal embryonic leucine zipper kinase)
- APC2 (APC regulator of Wnt signaling pathway 2)
- HNRNPDL (heterogeneous nuclear ribonucleoprotein D like)
- ESR1 (estrogen receptor 1)
- ACTG1 (actin gamma 1)
- ARIH1 (ariadne RBR E3 ubiquitin protein ligase 1)
- FGFR3 (fibroblast growth factor receptor 3)
- CCR9 (C-C motif chemokine receptor 9)
- ERLIN1 (ER lipid raft associated 1)
- CHRNA9 (cholinergic receptor nicotinic alpha 9 subunit)
- SMARCD2 (SWI/SNF related BAF chromatin remodeling complex subunit D2)
- DVL1 (dishevelled segment polarity protein 1)
- FAM149B1 (family with sequence similarity 149 member B1)
- FBXO9 (F-box protein 9)
- PNMA2 (PNMA family member 2)
- PAX8 (paired box 8)
- C11ORF48
- ASRGL1 (asparaginase and isoaspartyl peptidase 1)
- COL1A1 (collagen type I alpha 1 chain)
- ASMTL (acetylserotonin O-methyltransferase like)
- HSD17B11 (hydroxysteroid 17-beta dehydrogenase 11)
- HSP90B1 (heat shock protein 90 beta family member 1)
- IL16 (interleukin 16)
- TMEM258 (transmembrane protein 258)
- PPARG (peroxisome proliferator activated receptor gamma)
- HSPH1 (heat shock protein family H (Hsp110) member 1)
- CCHCR1 (coiled-coil alpha-helical rod protein 1)
- ICAM1 (intercellular adhesion molecule 1)
- FOXC2 (forkhead box C2)
- PRPF18 (pre-mRNA processing factor 18)
- KERA (keratocan)
- AMACR (alpha-methylacyl-CoA racemase)
- MPC2 (mitochondrial pyruvate carrier 2)
- WASHC3 (WASH complex subunit 3)
- ATG4B (autophagy related 4B cysteine peptidase)
- B3GNT1
- POLD4 (DNA polymerase delta 4, accessory subunit)
- AURKA (aurora kinase A)
- ERGIC3 (ERGIC and golgi 3)
- AKAP8L (A-kinase anchoring protein 8 like)
- PODNL1 (podocan like 1)
- CALU (calumenin)
- CEP76 (centrosomal protein 76)
- CGGBP1 (CGG triplet repeat binding protein 1)
- FNBP1 (formin binding protein 1)
- MAB21L4 (mab-21 like 4)
- EOLA1 (endothelium and lymphocyte associated ASCH domain 1)
- JMJD7 (jumonji domain containing 7)
- ARSD (arylsulfatase D)
- DDX39A (DExD-box helicase 39A)
- ANKRD12 (ankyrin repeat domain 12)
- APOE (apolipoprotein E)
- CPD (carboxypeptidase D)
- FBXW10B (F-box and WD repeat domain containing 10B)
- ARHGEF3 (Rho guanine nucleotide exchange factor 3)
- ASAP2 (ArfGAP with SH3 domain, ankyrin repeat and PH domain 2)
- PTK2B (protein tyrosine kinase 2 beta)
- NREP (neuronal regeneration related protein)
- SYNGR3 (synaptogyrin 3)
- PTMA (prothymosin alpha)
- KNL1 (kinetochore scaffold 1)
- H3C11 (H3 clustered histone 11)
- CDHR1 (cadherin related family member 1)
- GLRA3 (glycine receptor alpha 3)
- DICER1 (dicer 1, ribonuclease III)
- PLCE1 (phospholipase C epsilon 1)
- DERA (deoxyribose-phosphate aldolase)
- CCL25 (C-C motif chemokine ligand 25)
- KCNQ1 (potassium voltage-gated channel subfamily Q member 1)
- BSPRY (B-box and SPRY domain containing)
- MNAT1 (MNAT1 component of CDK activating kinase)
- TANK (TRAF family member associated NFKB activator)
- DMWD (DM1 locus, WD repeat containing)
- MTHFD2 (methylenetetrahydrofolate dehydrogenase (NADP+ dependent) 2, methenyltetrahydrofolate cyclohydrolase)
- VWA7 (von Willebrand factor A domain containing 7)
- EP300 (EP300 lysine acetyltransferase)
- C2CD5 (C2 calcium dependent domain containing 5)
- PAX4 (paired box 4)
- DAP (death associated protein)
- BHLHE40 (basic helix-loop-helix family member e40)
- ITGB3 (integrin subunit beta 3)
- KHDRBS1 (KH RNA binding domain containing, signal transduction associated 1)
- ARHGAP28 (Rho GTPase activating protein 28)
- ERG (ETS transcription factor ERG)
- CFH (complement factor H)
- DYNC1LI1 (dynein cytoplasmic 1 light intermediate chain 1)
- SLC14A2 (solute carrier family 14 member 2)
- AKAP9 (A-kinase anchoring protein 9)
- ALDOB (aldolase, fructose-bisphosphate B)
- NOSIP (nitric oxide synthase interacting protein)
- SKIC2 (SKI2 subunit of superkiller complex)
- PXDC1 (PX domain containing 1)
- FABP5 (fatty acid binding protein 5)
- ADD3 (adducin 3)
- B3GALT1 (beta-1,3-galactosyltransferase 1)
- E2F2 (E2F transcription factor 2)
- IGHM (immunoglobulin heavy constant mu)
- HERC6 (HECT and RLD domain containing E3 ubiquitin protein ligase family member 6)
- ALDH3A1 (aldehyde dehydrogenase 3 family member A1)
- NUP62 (nucleoporin 62)
- CDH3 (cadherin 3)
- APOB (apolipoprotein B)
- BNC2 (basonuclin zinc finger protein 2)
- C2CD2L (C2CD2 like)
- UBE3B (ubiquitin protein ligase E3B)
- AMZ2 (archaelysin family metallopeptidase 2)
- UBE2C (ubiquitin conjugating enzyme E2 C)
- CDC40 (cell division cycle 40)
- ABCA1 (ATP binding cassette subfamily A member 1)
- DTNB (dystrobrevin beta)
- HEMK1 (HemK methyltransferase 1, mitochondrial release factors N(5)-glutamine)
- PHGDH (phosphoglycerate dehydrogenase)
- ANK1 (ankyrin 1)
- AQP1 (aquaporin 1 (Colton blood group))
- RBM15B (RNA binding motif protein 15B)
- GPC1 (glypican 1)
- AP2S1 (adaptor related protein complex 2 subunit sigma 1)
- NOX4 (NADPH oxidase 4)
- CTF1 (cardiotrophin 1)
- RHOV (ras homolog family member V)
- AASS (aminoadipate-semialdehyde synthase)

Down-regulated or lower (57):
- ALDH1A2 (aldehyde dehydrogenase 1 family member A2)
- ALDOA (aldolase, fructose-bisphosphate A)
- ANGPT2 (angiopoietin 2)
- APAF1 (apoptotic peptidase activating factor 1)
- API5 (apoptosis inhibitor 5)
- ARHGDIB (Rho GDP dissociation inhibitor beta)
- ARID5B (AT-rich interaction domain 5B)
- ATP2B1 (ATPase plasma membrane Ca2+ transporting 1)
- ATP6V1D (ATPase H+ transporting V1 subunit D)
- ATP8B4 (ATPase phospholipid transporting 8B4 (putative))
- BBIP1 (BBSome interacting protein 1)
- CACNB1 (calcium voltage-gated channel auxiliary subunit beta 1)
- CALM1 (calmodulin 1)
- CALR (calreticulin)
- CCDC33 (coiled-coil domain containing 33)
- CD47 (CD47 molecule)
- CDC14A (cell division cycle 14A)
- CLEC1B (C-type lectin domain family 1 member B)
- CMPK1 (cytidine/uridine monophosphate kinase 1)
- CNOT4 (CCR4-NOT transcription complex subunit 4)
- COL4A6 (collagen type IV alpha 6 chain)
- COPE (coat protein complex I subunit epsilon)
- COX7A2 (cytochrome c oxidase subunit 7A2)
- CPNE3 (copine 3)
- CYP2C9 (cytochrome P450 family 2 subfamily C member 9)
- CYP3A43 (cytochrome P450 family 3 subfamily A member 43)
- DAG1 (dystroglycan 1)
- DAXX (death domain associated protein)
- DDX49 (DEAD-box helicase 49)
- DEGS1 (delta 4-desaturase, sphingolipid 1)
- EGFR (epidermal growth factor receptor)
- ELAVL1 (ELAV like RNA binding protein 1)
- GATA2 (GATA binding protein 2)
- GPLD1 (glycosylphosphatidylinositol specific phospholipase D1)
- GTF2E2 (general transcription factor IIE subunit 2)
- H2BC5 (H2B clustered histone 5)
- HBS1L (HBS1 like translational GTPase)
- HGF (hepatocyte growth factor)
- ID4 (inhibitor of DNA binding 4)
- IL6ST (interleukin 6 cytokine family signal transducer)
- L1CAM (L1 cell adhesion molecule)
- LHCGR (luteinizing hormone/choriogonadotropin receptor)
- LSR (lipolysis stimulated lipoprotein receptor)
- MFNG (MFNG O-fucosylpeptide 3-beta-N-acetylglucosaminyltransferase)
- NUMA1 (nuclear mitotic apparatus protein 1)
- PPIG (peptidylprolyl isomerase G)
- PSMD9 (proteasome 26S subunit, non-ATPase 9)
- PSME2 (proteasome activator subunit 2)
- PSMG1 (proteasome assembly chaperone 1)
- PTPRF (protein tyrosine phosphatase receptor type F)
- RPN1 (ribophorin I)
- STAT5B (signal transducer and activator of transcription 5B)
- TGFBR2 (transforming growth factor beta receptor 2)
- TNFRSF25 (TNF receptor superfamily member 25)
- TWF2 (twinfilin actin binding protein 2)
- WASF3 (WASP family member 3)
- ZNF821 (zinc finger protein 821)
